Organism: Rattus norvegicus
Source: Enrichr library DrugMatrix
Set type: genes differentially expressed in rat or human cells and tissues after a compound
Resource: https://ntp.niehs.nih.gov/drugmatrix/

Up-regulated or higher (290):
Vtn, Upb1, LOC366772, Sdcbp, Mgat3, Pabir1, Ftcd, Erp29, Gpat4, Eif2s1, Katnbl1, Ctss, Lcat, Cisd1, Snw1, Fam98a, Rai14, Cfi, Gbe1, Acox1, Ndufb8, Nedd8, Isca2, Akap4, Slc40a1,
Dus1l, Lamp1, Vps51, B3gnt7, Ppp1cc, Serpina3n, Ccl6, Hacl1, Alpk3, Tmbim6, Cdv3l1, Pfdn5, Cpne3, Cyp2c11, Sod1, Ppp1ca, Sec11a, Btf3, Ostf1, Ldhd, Acads, Slc38a2, Net1, Maob, Sds,
Sult1b1, Asgr1, Selenop, Hspa5, Map2k5, Cyp3a18, C3, Asic3, Coa5, Uox, SULT1C1, Eif3h, Aifm1, Trap1, Pccb, Macrod1, Serpina10, Dpp4, Rbm8a, Arhgef7, Amacr, Ghdc, HSD3B, Gpn1, Il6r,
Slc22a1, Trnt1, Hmox1, Fh, Ugp2, Eif5, Luc7l2, Vps29, Fgb, Ddx6, Gsta3, Ivd, Agxt2, Kcna2, Ehhadh, Prkd3, Fth1, Perp, Adipor2, Slc38a4, Vdac3, Kat2b, Stat3, Akr1c14, Rpl23,
Rps20, Ccdc47, Tmem150a, Rarres2, C1qb, Nrbp2, Nit2, Foxn3, Tmem183a, Cd302, C17h6orf62-ps1, Slco2b1, Arg1, Adora3, Capn15, Adtrp, Ndufb7, Nudt21, Dapk1, Aif1, Crym, Uqcrc2, Ppp1r3c, Med1, Manf,
Ctsc, Klf9, Atp5f1a, Alb, Slc2a2, Gsta2, Peli1, Ndufs7, Nek7, Adra2b, Fabp7, Ubqln1, Pon1, LOC685548, Ttc13, Foxa2, Prdx1, Pgrmc1, Col18a1, Npc2, Nit1, Ccng1, Serpina3c, Cd74, Otc,
Degs1, Pxmp4, Gne, Ca5a, Faap24, Cdo1, Ube2z, Erlin1, Psmb3, Ilk, Dpys, Nap1l4, C4bpa, Ugt2b15, Pbld1, Gda, Lipc, Ca3, Tusc3, Etf1, Inhbe, Enpp2, Ung, Fbxw5, Wfdc2,
Hmga2, Gls2, Tmem176a, Nptxr, Sar1b, Serping1, Vom2r40, Pld2, Npm1, Mtarc2, Rrp7a, Atp5mf, Mef2a, Bckdhb, Scp2, Pitpnb, Acsl1, C9, Fetub, Vps33b, Zfp36l1, Nop53, Acad8, Mat1a, Lage3,
Bri3, Clec4f, Srek1ip1, Lmbrd1, G0s2, Abat, Cuta, Nherf1, Urah, Slc37a4, Hp, Apoa5, Comt, C1qa, Abcb11, Emc3, Stard10, Nin, Ctsl, Nme1, Sec23b, Cdc50a, Sdhb, Nipsnap1, Cul3,
Dhtkd1, Derl1, RT1-Da, Mrps5, Ndufs2, Uso1, Ube2b, Pigr, Ces1c, Pfkfb1, Rpsa, Myd88, Cxcl9, Sparc, Cpb2, LOC690768, Egfr, Suclg1, Azgp1, Pgam1, Copb2, Rbm25l1, Xirp1, Osbpl9, RGD1309362,
Zfp598, Gnmt, Icam1, Serpini2, Psme4, Lrpprc, Ciao2a, Psma2, Asxl1, Shisa5, Ncoa2, Tram1, Ei24, Sephs2, Kti12, Fbp1, Sdc2, Pkd2, Rps19, Grhpr, RGD1565889, Rab29, F5, Aspg, Mgmt,
Apoe, Dusp2, Itih3, Cand1, Mrpl17, Echs1, Jtb, Sec63, Cr1l, Srsf5, P4hb, Pola2, Tprg1l, Plac8, Orm1

Down-regulated or lower (310):
Rps15, Carhsp1, Rpl39, H1f0, Psma6, Rdh7, G6pc1, Psme1, UGT1A6, Atg12, Rida, Nsdhl, Mrps23, Amfr, Crem, Tmed7, Ndufa5, Fam162a, Arhgef19, Fasn, Sult1a1, Psmb7, Psmb10, Osgin1, Cycs,
As3mt, Asgr2, Tbca, Apoa2, Cyp2e1, Uqcrh, A2m, Cept1, Ptcd3, Reep6, Timm10, Shfl, Bsg, Eef2, Fabp1, Cmpk1, Dgat2, Tmem256, Fads1, Sult1e1, Mrps33, Cbs, Fcgrt, Wsb2, Acta2,
Rps3a, Haao, Mrps16, Mdh2, Psmc2, Hrg, Sigmar1, RGD1565157, Cyp2c6, Ybx3, Atp5po, Gclm, Hao2, Clcn1, Lcn2, Nedd4, Esd, Itih4, Dab2ip, Pnpla2, Pdcd2, Atp5mc3, Cdipt, Kank1, Nlgn2,
Folr1, Lamtor4, Ubl3, Acox2, Mtarc1, Cyp2c22, Plg, Fam120a, Srd5a1, Acsl4, Plau, Dusp7, Acly, Adh1c, Serpina3m, C2, Ran, Tars1, Arf4, Dpyd, Crot, Tmem135, Kdelr1, Myadm, Pdia3,
Mrpl30, Ak2, Pon2, Bkgd, Pnp, Selenof, Chst10, Spp2, Tfrc, Txn1, Auh, Nme2, Rbp1, Avpr1a, Aldh3a2, Popdc2, Acadm, Psma1, Clta, Rpl12, Sult2a1, Echdc1, Rps8, Akr1d1, Gamt,
Slc10a1, Csad, Slc6a13, Rps17, Ninj1, Sdf2l1, Hspe1, Pc, Rpl6, Use1, Cops4, Dnajc15, Zfp36, Ahcy, Rpl10, Lsr, Gtf2h5, C5l1, Prelid1, Sc5d, Baat, Psmd4, Fdft1, Rcbtb2, Lhpp,
Acaa2, Mag, Ndel1, Aadat, Nop9, Tst, Slc38a3, Pck1, Fkbp11, Alad, Mrps28, Ldhal1, Gjb1, Oxa1l, Sypl1, Gabarap, Tgoln2, Insig2, Pkdcc, Ufsp2, Nme3, Alas2, Prdx2, Cyp1a2, Pcsk7,
Agt, Pfdn1, Ncl-ps1, Mif, Akr1a1, Hmgn1, Pemt, Phb2, Gucy1b2, Ppp1cb, Rbis, Slc22a18, Ube2f, Slc19a2, Pkig, Prodh2, Dync1i2, Anapc11, Gchfr, Chmp5, Cmc1, CES5, Serp1, Apoc1, Rdh11,
Tmed9, Grpel1, Acss2, Rpl18, Copz1, Mcee, Pnrc1, Sert1, Ebp, Dram2, Rnase4, Depp1, Park7, Cdip1, LOC120101643, Proc, Atp5f1d, Prph, Tnfrsf9, Rnf128, Ncln, Tmed2, Plaat3, Clpx, Ltbp4,
Kgd4, Trpm7, Nrep, Ltv1, Ces1e, Cdkn2c, Nubp1, C1h11orf58, Aldh6a1, Rcl1, Msmo1, Nos2, Ndufb5, Glod5, Gckr, C4bpb, Plbd1, Pah, Fah, Adamts1, Cavin3, Hal, Ankrd13c, Ssr2, Aadac,
Immt, Prlr, Gstt3, Pmvk, Ldha, LOC100125365, Gys2, Rad23b, Rps10, Nipsnap3a, Cyp4f6, Apcs, Tacr1, Cela1, Pts, Masp2, Dnaja2, Mrpl15, Csrp1, Etfb, Swi5, Mrfap1, Cyp7a1, Cth, Ibsp,
Arf5, Mrpl53, Pacc1, Nqo1, Vegfa, Akr7a3, Rnasek, Glul, Mrps12, Slc25a20, Hpn, Hnrnpk, Htra1, Acadvl, Pgk1, Gclc, Tmem223, Cyp2a2, Vdac2, Cp, Pklr, Rfc1, Acsm2, Napa, Wbp1l,
Psma5, Gck, Ethe1, Atp5pb, Ugdh, Rps11, Atp5f1c, Laptm4b, Ppa1, Pdcd6ip

Set: Allyl Alcohol-16 mg/kg in Saline-Rat-Liver-3d
